# Amydala Transcriptome Changes Germ-Free GSE66828 1

Organism: Mus musculus
Source: Enrichr library RNAseq Automatic GEO Signatures Mouse
Set type: genes differentially expressed between conditions of a GEO RNA-seq study

Up-regulated or higher (250):
Nr2f2, Slc2a1, Eny2, Dusp5, 6430548M08Rik, Frrs1l, Nanos1, Bdnf, Nr4a3, Irak1bp1, Abca8b, Rpl21, Bmpr1b, Nop58, Smarca1, Mtmr12, Eif4b, Poli, Kcnh7, Clrn1, Hapln1, Pam, Epm2a, Cyb561, Slco1a4,
Gm5113, Cdkl4, Syt10, Sarnp, Kitl, Nol4, Ppp2r2b, Neurl1b, Gask1b, Ubr3, Mest, Alkal2, Heatr3, Tafa1, Rgs14, Tmem245, Atp2b4, Filip1, Map2k6, Akr1e1, Gm9821, Peli1, Baiap2l2, 9330132A10Rik, Trpa1,
Necab2, Krt77, Chaf1a, Pikfyve, Klf2, Apold1, Plxnc1, Camk2d, Crim1, Golm2, Kpna2, Fam131a, Nfkbia, Osbpl11, Rps26, Nsa2, Mef2c, Gm4366, Nr4a1, Tuba1a, Ccl27al, Gtf3c3, Csrnp1, Ccdc85a, Fosl2,
Slc1a4, Mas1, Rapgef6, Kat6b, Crb1, Per1, Slc60a1, Kat2a, Tusc1, Syne1, Gm5619, Plcxd3, Rgs7, Rasd1, Coq2, Ctnnb1, Cacna2d1, Dnmt1, Ca10, Itga4, Sgsm1, Epha7, Dpp10, Wdr6, Zfp831,
Rtf1, Tpm3-rs7, Atraid, Atxn10, Dhx57, Ankrd33b, Egr2, Doc2a, Klf4, Armcx5, Rbm3, Ppp1r12b, Dyrk3, Hpcal1, Tmem132b, Nr1d2, Slc35f5, Rad50, Fosb, Phactr2, Dpyd, Syt4, Gng4, D630023F18Rik, Atg4c,
Prkaa2, Mnt, Ndst4, Ahcy, Arhgap6, Hdac9, Tox3, Nptx2, Herc3, Map3k5, Sik1, Trh, Tuba1b, Hmgcr, Gm17828, Mid1, Chrm1, Adcy8, Nfkbid, Nwd2, Sult1a1, Dusp1, Fnip1, Ciart, Samd3,
Ano2, Napb, Klf10, Cul7, Kcnj3, Arsj, Adgrg2, Rasgrf2, Nab2, Marcksl1, Fos, Lclat1, Scn2a, Klf15, Fam3c, Cachd1, Kcnv1, Ext1, Rpl7a-ps3, Mypn, Spock1, Bhlhe40, Dcun1d4, Ccn1, Ppfia2,
Serinc3, Dis3, Pnma2, Gm5431, Gpm6a, Suco, Zfp788, Slamf9, Atp6v1c2, Rbbp7, Miga1, Dlgap2, Sp6, Klhdc1, Ncapd3, Arhgap32, BC002163, Gm13835, Dbp, Gm8226, Vcp-rs, Xrcc5, Grm5, Smyd4, Dusp6,
Gm6641, Nprl3, Ahnak, Plk2, Cfap74, Hnrnpa3, Tfrc, Zfp46, Tbl1xr1, Nr1d1, Unc5d, Rab3c, Stard4, Ap3b1, Pak6, Dnah5, Fbxw11, Ankrd50, Lars1, Mlip, Apaf1, Phf13, Rnf24, Hecw2, Wnt9a,
Spag7, Sap130, Rpl7a-ps10, Got1l1, Rhou, Pcyt1b, Gm14399, Sv2b, Sun1, Gpr137c, Btbd10, Brinp3, Irs2, Zfp189, Casp9, Afg3l2, Mapk9, Hbq1a, Pcdh7, Rnf217, Sox11, Nlgn1, Ildr2, Prdm2, Orc6

Down-regulated or lower (250):
Sipa1, Drd2, Drd5, Htr1d, Fndc5, Best1, Gm3636, Bcat1, Rgs9, Slc25a33, Ltbp3, H2bc4, Entpd1, Rpp25, Spata31f1d, Dctn3, Syt2, Tcirg1, Gm4724, Arl5c, Olfm3, Cacna2d3, Psmb8, Mien1, Grhpr,
Tgoln1, Mrpl35, Vill, Epdr1, Pnpo, Iho1, Fam20a, Actr3-ps, Gemin4, Gdf10, Hbq1b, Ly86, Esrrg, Cox20, Gm14403, Gm8281, Slc43a2, Gnal, Cstb, Qtrt1, Fabp7, Ahcyl, Hsf1, H1f2, Pmel,
C1qa, Pdia4, Gm12481, Tmem126a, Mzt1, Gm3248, H2-Q4, FUT10, Haus8, Rpsa, Slc25a51, Srrm3, Gm10409, Grm4, Nefm, Lrrc38, C1qb, Sox18, Sh3pxd2b, Tmem44, Rps26-ps1, Amd2, Nat8f4, Naga, Unc93b1,
Gatc, Esrra, Gfm2, Tnfsf12, Ssbp4, Klhl1, Gm14325, Ankrd37, Gbp6, H2-Eb1, Isg15, Kdg4, Kpna2rt, Prss53, Pln, Arhgdig, Gm9722, Wfdc12, Zfyve26, Itga9, Vcp, Lyz2, Sgsm2, Cd84, Hmox1,
Lgi3, Rcan2, D830030K20Rik, Whrn, Olig2, Igfbp5, Rgs8, Gm14150, Gm3488, Lynx1, Ccdc62, Edem2, Gm2011, P3h4, Sfrp4, Gm3020, Tep1, Ndufs5, Gm4631, Sspo, Gm12892, Sigmar1, Agt, Nat8f3, Rgs11,
Gpr6, Gm14305, Gm3005, Dcps, Ccl27a, Zfp970, Masp2, Kcnip2, Snrnp25, Hsd17b8, Anxa2, Rnpep, 4930447C04Rik, P2ry13, Trim12c, Srgap1, Cyp2s1, 5830417I10Rik, Nit1, C3, Nckap1l, Lhx5, Tgtp1, Dap3, Gm13370,
H2-T24, Nid1, Gm13002, Mtg2, Mcmdc2, Gm6563, Myg1, Aass, Laptm5, Ifit1bl1, Gm16589, Afap1, Rassf4, Gpr88, H2-Q2, Gm10240, Itgb5, Pou3f1, Impa2, Efhd2, Ccl28, Gm14296, Lhfpl2, Rhoj, Eef1g,
Spata31f1b, Il11ra1, Trmo, Nrep, Hpca, Lrrc75a, Lrrc10b, Ring1, Plcb4, Aldh1a1, Hk2, Galt, C5ar2, Ccl19-ps4, Glns-ps1, Mpp3, Kcnj2, Trp53inp2, Pigh, Tpm3, Ifit3, Dnajb2, Ackr1, Gm3667, Rxrg,
Mme, Gng5, Vegfa, Hexb, Mxra8, Zfp966, Arhgap22, Cxcl12, Trub1, Pot1a, Srd5a1, Pde10a, Hmgcl, Npnt, Gm3512, Pla2g7, Polr1a, Gm14410, H2ac19, Stag3, Arrdc2, Gm43587, Ctbp2, Sgpp2, Entpd3,
Fars2, Tmem41a, Epor, Fads1, Spidr, Ifi44, Taf4, Robo3, Ifi203, Polr2a, Thap3, Tincr, Rpl7a, Pacsin2, Rpp25l, Aplnr, Ldhb-ps, Inafm1, Mrpl33, Gm14391, Klhl29, Fam149b, Gm4841, Lrrc55, 1700048O20Rik

Study: GSE66828
